# MCF7_GSK J1_1µM_24h

Organism: Homo sapiens
Source: Harmonizome dataset Sci-Plex Drug Perturbation Signatures
Set type: drug perturbation
Association: gene-drug perturbation associations by differential expression of gene following drug perturbation
Measurement: gene expression by RNA-seq

GSK J1 1µM perturbation in MCF7 cell line at 24h timepoint (Sci-Plex)

Increased expression (500):
TFF1, MSI2, TPM4, DSPP, USP32, CSDE1, YWHAZ, IFI6, PABPC1, NRIP1, NCOA3, MED13L, THSD4, COL4A5, RPS3, INPP4B, RPLP0, ZMYND8, ABHD2, SLC7A2, RPL15, KYNU, GFRA1, APBB2, MDM2,
PRR11, FOXP1, GAPDH, RPL18, SLC24A3, EEF1A2, ADGRG6, RHOBTB3, CCND1, PCED1B, H3-3B, HSPB1, CUX1, MALRD1, BCL2, H1-10, STC2, LGALS3, DST, PKM, RPLP1, FGF12, ZFP36L2, HIF1A, RPS2,
ENSA, SRGAP1, RPL29, LOC112694756, SULF2, RPL37A, TPM1, CXXC5, ZNF217, DSTN, DSCAM, RPS18, TANC2, WIPF1, FLNA, TNRC18, NEBL, PITPNC1, RPL30, PTPRK, HSF1, VMP1, ADAMTS19, HIVEP3, SGCG,
MBOAT7, PAWR, LRPPRC, RPL10A, COX5B, RPL37, XIAP, BSG, MYO5C, RPSA, LPCAT1, FXYD3, SLC4A7, ZCCHC7, MRPL13, CST3, FUT8, NAALADL2, GNPDA1, NRAS, LRP10, RUNX1, LOC102724023, SETX, CHFR,
RAB6A, SDK1, IGSF1, IQGAP1, ASPM, VCL, PKN2, AGPAT3, NRP1, ATXN7, RPS23, TRIM56, HEATR6, RPL36, MACC1, CLSTN1, ARSG, TMBIM6, GOLGA4, ENTREP1, OSBPL9, BTBD9, MPP2, TTC3, ATP5F1E,
RPS9, HNRNPU, HNRNPL, TOB1, EEF2, TUBD1, ARFGEF3, NUCKS1, SLC38A1, NUFIP2, PFDN4, ZFAND3, VPS13B, UBE4B, SLC38A9, UBR5, FNDC3A, OSBPL8, RSF1, GOLGB1, RPL13A, PCBP2, RPL7A, RNF115, WASL,
SYT1, NONO, KDELR1, EIF2AK3, MAP4K3, PPP2R5C, SEPTIN9, TRIR, RPS17, HELZ, ACTN4, ZC3H13, PSME1, MAD1L1, ARIH1, STAT1, PIK3CB, HDLBP, PTPN1, SYT12, SH3BP5, RAB31, KIAA1217, BAZ1A, RPS6,
CAV1, PRRC2C, RPL27, ROBO1, CDPF1, RPL18A, ZKSCAN1, ECE1, ST3GAL1, BLTP2, RPS21, PPCDC, RPL11, ZNF451, ANXA2, RABGAP1L, RACK1, COMMD10, SYMPK, SPTBN1, KRT80, KPNA2, MLEC, RAD23B, TUG1,
NT5DC3, LDLRAD4, MGP, PACS1, ABCA5, CENPE, RASEF, PHLPP1, NOTCH2, CARM1, RPS15, ERC2, BCAS2, BABAM2, GLO1, ATOX1, ACSS3, TUFT1, YIPF3, LAPTM4B, DARS1, UBE3D, IGFBP5, CANX, RPS5,
BTN3A3, PRPF40A, B4GALT1, MYH9, ATRNL1, TLK1, SOX4, GNB2, SLC33A1, PA2G4, ZBTB7A, P4HB, RABL6, PHKB, RPTOR, ATP6V0D1, CALCR, PTTG1IP, ZNF33B, IGFBP4, RPL38, GPATCH4, SRRM2, SPDEF, FASN,
SERPINA3, PTK2, XRN2, PSMD5, POTEF, ANAPC5, CD9, SEC16A, PLD3, MRRF, COBLL1, PFN1, TMEM165, S100A11, CCN5, RSL1D1, CAPN8, FXR1, NOL8, CYB561, MAP3K2, TMEM154, FUBP3, LDLR, ATP6V1E1,
CALM1, PTPRF, SLC1A5, NFE2L2, UBXN4, SQLE, PICALM, KRABD5, BCL2L1, SMIM44, EYA2, RPS7, ARPC2, MAL2, MAVS, TUBA1C, PPP1R13B, TAF7, ZNF609, SCAMP2, ZNF91, PODXL, HSPA5, EIF2AK2, UBL4A,
LARP4, DNMBP, ERP44, ZNF394, DNM1L, IGF1R, ALG13, UFC1, SORT1, TESK2, ANKRD46, LEPROT, PARP4, LRRC8B, GFUS, APOD, PHB1, PEX26, CHST12, AMZ1, ATP2B1, COXFA4, CD59, SEMA4B, MYO1E,
ACSL3, CLPTM1, BRCA2, AKAP11, CEP95, OGDH, CBFA2T2, ZNF148, EEF1B2, URI1, SNX29, EZR, PDLIM5, TOMM70, CLTB, RPL3, TRIM26, TMEM160, SINHCAF, CADM1, UBE2Z, ITPR2, GDNF, BCAS1, GNPTAB,
ATP2A2, RNFT2, RMND5B, GRINA, ACTN1, RPS14, ANKRD27, LIN52, SMIM14, AURKA, CMTM8, FGF13, KIAA1328, CACNA1D, PNPT1, AXIN1, RAB22A, LAGE3, ADISSP, WDR59, PSMC1, UBE2G2, GCN1, UQCRH, ETNK1,
FKRP, GTF3C4, C14orf132, PLIN4, SEMA3B, HECW2, BFAR, PSD3, ECHS1, SDCCAG8, RPL31, GSPT1, PCBD2, CLDN7, EDEM2, NRDE2, ACO1, NALF1, CTBP2, DDX24, STARD10, ITGB6, BAG1, MCC, GTF2IRD2B,
HNRNPC, ATP2A3, VPS41, MLXIP, FKBP4, YME1L1, ANAPC11, YTHDF1, ERBB3, EIF3E, ETF1, RPL19, MAP2K5, INSIG1, C6orf62, PRPF8, FAM193A, NINJ1, EIF3B, JTB, TSPAN5, SUPT20H, RPL17-C18orf32, COBL, ERCC1,
IFI27, MTPAP, PCDHB16, CRY1, SEC24B, TOMM20, R3HDM2, NAV2, NACA, GNA14, UBL3, SRSF9, S100A14, PLEKHB2, TRAK1, RNF38, REEP5, ITGB1BP1, PTPRN2, LAMTOR1, NUP155, PDE8A, CTNNA1, SUMF1, GCLC,
RPS27, ULK1, PDZRN3, LNX1, PRDM10, RANBP2, EPHX1, SHB, APRT, CLDN4, FOS, ZNF644, UBE2G1, LARS2, KMT5B, ARF3, MAPKAPK5, MECOM, CPEB2, SMARCA2, PAFAH1B1, ZBTB44, TAC4, HRNR, JPT1,
RIC1, RNF24, MFSD1, GM2A, SLC25A21, ATP6V1C1, NR4A2, RPS6KA3, ATXN3, EGR1, ABHD11, ZNFX1, RPS25, HDGF, EPB41, SERPINE1, AURKAIP1, MLLT3, PEAK1, LRRFIP1, JUND, DHCR24, SDC4, AMIGO2, IARS1

Decreased expression (500):
SEMA3C, BCAS3, WWOX, GATA3, PARD6B, BCAS4, EVL, GRHL2, KRT8, MACROD2, PTPRG, SMYD3, SKA2, PTGES2, SPTSSB, ATAD2, GNAQ, SYNE2, ANKRD11, LLGL2, LMBR1, RPS6KB1, KRT18, MKI67, ESR1,
TMEM64, ADCY9, LRP1B, TBC1D9, FZR1, RMND1, BPTF, DCAF7, AREG, CENPP, JMJD1C, CA12, XBP1, DYRK1A, HS6ST3, PPP6R3, MKLN1, CLTC, SLC38A2, APPBP2, LARGE1, PUM2, ASTN2, GREB1, MARK3,
CHD8, TET2, AGR2, ADCY1, HIP1, MED13, PLCB1, AGAP1, UGCG, ANK3, EIF4G3, NHSL1, PPM1D, NEMF, GPRC5A, BMP7, ZFHX3, MIS18BP1, PHF21A, RNF216, SF3B3, ATXN1, SLF2, VTI1A, SYTL2,
TCF12, GIPC1, ILF3, PLCB4, TUFM, CKAP5, SETD1B, FAF1, SLC25A2, DTD1, FDPS, SOS1, ATP1A4, ZFR, ANKRD17, EHMT1, FBXO42, MGAT5, TANK, ATXN7L1, THOC2, PREX1, RHPN2, CLEC16A, APP,
NT5C2, NOS1AP, SENP6, KDM6A, TSEN2, CYRIB, UGDH, SPAG9, MCU, RAB7A, ABAT, TCF7L2, SIPA1L1, TLK2, RNGTT, STX8, TRIM33, GPR137C, HECTD1, SUCO, TENM3, ACACA, MYO6, PPM1B, MYOF,
CDK6, MICU1, SLC44A1, WDHD1, PPM1E, CBX5, ZNF207, MEF2A, NAA15, LSM14A, CHD9, FBXL17, PMEPA1, DCDC2, MAPKAP1, DIP2C, NPAS3, RAB11FIP3, NTN1, GPHN, XPO4, CAPN7, TP53, SLCO3A1, SIPA1L3,
ZNF398, PITPNA, TMEM245, SLC25A29, BRI3BP, RPN2, TMEM131, PCNX1, SLC44A2, KMT2C, NCOA6, AGO3, KAT6A, UBE2L3, SPRED2, MYO9A, CFDP1, ERGIC2, SND1, FREM2, ITCH, FOXK1, CNOT4, USP48, SP3,
POLR1A, RASA2, MAN1A2, USP15, PHTF2, CAMSAP2, EML5, DTNB, ZMYM4, STK24, TASOR2, ZHX2, CBX1, PPM1G, DOP1A, SPTAN1, WASF2, FAM222B, CNNM2, ABHD18, TCERG1, RNASE3, ASAP1, CCDC47, LRMDA,
FBXW7, DNAJC1, STK39, HDAC8, TPD52L2, HSP90AB1, PNKP, XXYLT1, DAAM1, MPZ, PTBP3, FANCI, DHTKD1, SLC6A4, RGS3, GALC, PLXDC2, PDIA3, RREB1, GPATCH2, SKIC3, GLG1, PLEKHA5, NBPF15, SSR4,
PPDPF, PRIM2, KCMF1, DCAKD, LETMD1, POLK, KDM3B, SYAP1, PPP6C, ASCC1, PCCB, GLYR1, EPS15, PTGES3, PHKA2, TPD52L1, RBM39, STYXL1, ACVR1, CEP350, PCDH7, MACROD1, NCOR1, RNFT1, NXNL2,
DOCK6, HPCAL1, DCPH1, KPNB1, PKIB, GTF2IRD1, MAP4K4, ERCC3, KIAA0319L, PSPC1, ANAPC1, SLMAP, SMARCC1, KIF5B, RBM15, CCDC170, SEC63, TRPS1, DHDDS, MAPK1, KIF20B, MCM3AP, JARID2, DTNA, PRELID1,
COP1, TRIO, NOL11, ITFG1, SSR2, CASZ1, SOS2, SMCHD1, NUP205, AGO2, NGLY1, SAFB, RPS8, SYNGR2, GULP1, NBEAL1, DICER1, TEX2, PLEKHA7, PCGF6, CCSER1, VPS13A, SCD, ITGA2, ESD,
NCKAP5, BTBD7, KHSRP, BUD23, ZNF718, ZHX3, DAD1, TSPAN15, ENTPD5, ARFGEF1, KANSL1, MEIS2, SLC19A2, RGS17, BBX, MCM9, AHI1, KHDC1, NSD2, FKBP3, TMEM178B, RAD18, HSCB, CLASP1, VAC14,
NEDD4, ADAM17, MBTPS1, ABCC3, GLUL, INTS8, NRBP1, PSMC6, ZFYVE9, INO80, PRKRIP1, TMPO, NBAS, DEPTOR, ARHGAP21, IGFBP2, VAPB, STAM2, EXOC6B, SMG6, FBP1, ATG5, MTSS1, ZNF407, THRB,
SRSF4, LATS1, LYPD6, YWHAB, ARHGAP32, TMEM65, SANBR, ILRUN, INTS6, PRLR, IDH2, LARP1B, SLC39A11, TTK, SRP72, TUBA1B, SETD3, PTBP1, CASK, CRYBG1, UGGT1, COL18A1, TRMT2B, MCM6, UBE2R2,
RFX7, PBRM1, NBEA, DCXR, DOCK9, CBL, AK3, TRAP1, DTNBP1, MAML2, RRBP1, WDR44, IPO9, LMF1, ANP32B, MTR, MAMLD1, NLK, PRICKLE2, MESD, PRTG, WDFY3, KMT2D, AUTS2, GAN,
CCM2, RAD9A, SMARCD2, DDX27, CCDC92, TFAP2C, YY1, CSE1L, CUL5, SRMS, PSMD2, NFAT5, TET1, RTN4RL1, SNRNP200, KDM7A, LMAN2, SLC9A1, MAST4, DYNC2I2, KANSL1L, WDR37, SLC35E1, SON, PRRC2B,
DOP1B, HNRNPF, TRAPPC10, B3GALNT2, VPS53, D2HGDH, C6orf141, TMEM41A, PUM1, PTCD3, CYP20A1, TAOK1, COG5, BCL9L, MAST3, TTF1, DDX18, ATP11B, FOXM1, PDIA6, CALCOCO2, RERE, PDSS2, CIP2A, CEP104,
FRYL, SCYL3, CDK17, SPATA7, COPB1, PLK2, TMEM192, KIF22, RAB10, PRDM4, SNRPD2, LCORL, MCCC1, WDPCP, RBM5, PGRMC1, IQCB1, PTPN13, GIGYF2, DENND5B, CADPS2, XPOT, WDR47, DHX9, RNF139,
MAGT1, CD47, DEPDC1B, TMX1, CPEB3, ZNF367, SMC4, WDR20, UNK, SEC11A, SYNJ2, SSR3, ORC4, RPS13, PRPF3, WDR27, CRKL, LIMK2, GALK1, MTHFD1L, GFOD1, HELLS, MB21D2, AOPEP, RAD51B
